Gene list: CPC006 HEPG2 6H-akt inhibitor x-24.0
Species: Homo sapiens
Database: Enrichr library LINCS L1000 Chem Pert
Set type: genes differentially expressed after treatment with a drug or compound
Resource: https://clue.io/

Up-regulated or higher (44):
- DSG2 (desmoglein 2)
- CEP97 (centrosomal protein 97)
- VCL (vinculin)
- DEFB1 (defensin beta 1)
- GNB5 (G protein subunit beta 5)
- DYNC2LI1 (dynein cytoplasmic 2 light intermediate chain 1)
- DYRK1B (dual specificity tyrosine phosphorylation regulated kinase 1B)
- BATF (basic leucine zipper ATF-like transcription factor)
- NAXD (NAD(P)HX dehydratase)
- COL19A1 (collagen type XIX alpha 1 chain)
- EBP (EBP cholestenol delta-isomerase)
- BTNL2 (butyrophilin like 2)
- EP400 (E1A binding protein p400)
- GNAI2 (G protein subunit alpha i2)
- EPS15 (epidermal growth factor receptor pathway substrate 15)
- ITFG2 (integrin alpha FG-GAP repeat containing 2)
- B4GALT1 (beta-1,4-galactosyltransferase 1)
- ATRX (ATRX chromatin remodeler)
- FOXM1 (forkhead box M1)
- CDHR1 (cadherin related family member 1)
- DICER1 (dicer 1, ribonuclease III)
- CHRNA2 (cholinergic receptor nicotinic alpha 2 subunit)
- NUDT21 (nudix hydrolase 21)
- CLCN7 (Cl-/H+ antiporter 7)
- IDH2 (isocitrate dehydrogenase (NADP(+)) 2)
- ARHGAP28 (Rho GTPase activating protein 28)
- CA12 (carbonic anhydrase 12)
- FKBP1A (FKBP prolyl isomerase 1A)
- PSMD9 (proteasome 26S subunit, non-ATPase 9)
- CLPX (caseinolytic mitochondrial matrix peptidase chaperone subunit X)
- ERLIN1 (ER lipid raft associated 1)
- RAB11B (RAB11B, member RAS oncogene family)
- CHRDL1 (chordin like 1)
- LMO4 (LIM domain only 4)
- LHX1 (LIM homeobox 1)
- CALY (calcyon neuron specific vesicular protein)
- IFT81 (intraflagellar transport 81)
- IFNA2 (interferon alpha 2)
- DLGAP4 (DLG associated protein 4)
- EIF4G3 (eukaryotic translation initiation factor 4 gamma 3)
- CBFA2T2 (CBFA2/RUNX1 partner transcriptional co-repressor 2)
- BCKDHB (branched chain keto acid dehydrogenase E1 subunit beta)
- ADH5 (alcohol dehydrogenase 5 (class III), chi polypeptide)
- ULK2 (unc-51 like autophagy activating kinase 2)

Down-regulated or lower (41):
NREP, ZNF148, CABIN1, SH3BP5, YRDC, JPT2, ATP9A, BAHD1, CCDC92, DNTTIP2, DYNLT1, ACSBG1, ANXA11, URI1, HADHA, CDC40, AFF1, XPNPEP2, NALF1, FAM149B1, KIAA0509, EIF4B, ADGRB1, TCERG1, FKBP4,
CLCA2, LPGAT1, TAF6, LDAH, AAK1, ARSJ, AGFG2, NPAS2, FAM153A, CA4, CARMIL1, DRAM1, BZW1, CALHM2, HDAC6, TGFBR2
